Gene list: LJP007 A375 24H-NVP-TAE226-0.37
Species: Homo sapiens
Database: Enrichr library LINCS L1000 Chem Pert
Set type: genes differentially expressed after treatment with a drug or compound
Resource: https://clue.io/

Up-regulated or higher (114):
LTBP3, DNPH1, THBS2, MXRA5, IGHM, ABCG1, DMBT1, RHOV, MVP, GOLGA8B, TSPAN8, TNS1, SAMD4A, EFEMP2, ME2, COL1A1, PSME1, ASPN, NNMT, BEX3, ORAI3, NME3, PRAF2, DDX17, MXI1,
WFDC2, TRIM2, TIMP3, SFTPB, FZD7, ALDOA, SLPI, CKAP4, IGLV2-23, CD55, TCEAL4, PPOX, DUSP6, NPEPL1, TAF10, IGKV1-5, LUM, IGHD, ABCA1, C14orf132, IRS2, TIPARP, BEX4, SDC4, ARMCX2,
PLSCR3, IFI6, TST, ERBB3, IGLL3P, CEMIP, LGALS3BP, SYNM, ETFB, NREP, NT5E, PPIC, COX5B, MYH10, CES2, XIST, TSPO, CTSK, SELENBP1, COLEC12, LXN, BEX1, MMP2, H2BC12L, SULT1A1,
NIPSNAP1, TXNIP, TMED10, SELENOP, SSPN, CCL20, SLC26A2, GREM1, TCF4, MX2, HNMT, CXCL14, CSRP1, WDR13, CRELD2, COL5A1, MAGED1, DDR2, VCAN, TUBA1A, TM7SF2, SLC2A10, SVIL, ATP9A, EFNA1,
GAS1, POLD4, CAMK2N1, SSR4, SATB2, PBX1, GOLGA8A, SOX9, NEK9, RGS5, WNT5A, NELL2, PRNP, SRSF5

Down-regulated or lower (37):
ALDH3A1, AMIGO2, ANXA3, BIRC2, C7, CALB1, CALML4, CDC25A, CXCL6, EPHA3, H2BC8, HMOX1, LIG1, LMO4, LTF, MLLT11, MSH6, MYBL1, PAGE4, PSPC1, PTGDS, RALA, RBMS1, RGS2, RNF6,
RPS6KA1, SERPINA1, SORL1, SPARCL1, TCF21, TCTN1, TFF1, TMEM109, TPM4, VCAM1, VLDLR, WT1
